Organism: Homo sapiens
Source: Enrichr library HDSigDB Human 2021
Set type: gene signatures collected for Huntington's disease research
Resource: https://www.hdinhd.org/

Genes (572):
LRP6 COG8 CCL8 IRS1 TIAM1 FADS6 ALAD ATP6V1B2 GFM1 SLC35A2 LGR4 ZBED4 PRKAA2 FBXW5 CROT ALDH1L2 RET ARFRP1 NEK7 TPPP LSM14A USP45 KCNC1 NUS1 TSC22D2
ATPSCKMT ORC3 SLC60A2 NIN RNF168 SOD2 NRAS ODC1 H6PD UBE2L3 NCOA4 MED20 HEXIM1 EGLN3 REEP3 LACTB2 MSRB3 IFNGR2 SLC25A52 KCNMA1 CDC50A RAN CTSB EIF2D SEC24A
TNNT1 RETSAT IPMK EIF1 SPNS2 CXCL14 RAB3IP SMARCA5 IMPACT ASH1L GON4L CLCN1 NUP50 MYH6 HIF1AN KCMF1 GATAD2B ATE1 REEP1 CEBPG BMPR2 TECPR2 H4C13 PPP4R2 CAPRIN1
CAPN3 ENHO PDS5B NPR2 ROCK2 ADCY9 ADI1 SDF4 H4C9 FNDC5 PIGV GALNT1 HOXA10 ST7L ARFGAP2 CCDC6 SOS1 PDXK PLEKHB1 LGI1 RXRG EPN2 FNTA TMEM268 NR3C1
TNNI1 FBXL17 APBB3 PDLIM7 ZDHHC18 RANBP3 NRIP1 FAAP100 OSBPL6 SNRPN CALM1 PCNX1 THBD OCIAD2 GTPBP2 GPCPD1 HOOK1 SLC38A4 CAPN7 RFXAP SRGAP2 STYX SNURF GNPNAT1 DHDH
VPS33A IGHA2 PRPF4 WAPL PI16 DCUN1D2 PCMT1 SQOR ZNF281 SLC41A3 UBE2L5 H4C5 RALA ABHD8 BANP RPH3AL MSRB1 CTR9 ECPAS SLC27A1 ELL2 DTWD2 ZDHHC3 TPM3 TPM1
WTAP MAIP1 G0S2 SLC26A6 GFPT2 H4C1 CNOT4 EPB41 TAF12 IGHM USP34 FUNDC2 CDC37L1 RETNLB PTP4A1 TNIP1 EFHD1 ZFP91 ANGPT1 P4HA2 SMOX SATB1 CEP350 VPS72 MRLN
VEZF1 ATMIN MKLN1 EMC1 LIFR TMEM143 H4C6 SC5D FAM78A SLC15A4 MBNL1 H4C12 AMOTL1 CELF2 TMEM109 RIPOR2 SLC15A5 HAUS1 PABIR1 DNAJC13 ZNRF2 PCBP4 ASB10 RHOBTB2 CCDC146
KIF1C UBE2G2 POFUT1 TMPO MVB12B EIF4E2 CRHR2 PEX11A SSX2IP TTC19 FHOD1 PHKB FBXO28 SIX2 SUN2 ZBTB26 ATP11A NAA16 ALKBH5 PIAS2 SGF29 DHPS LARP1B TLN2 DGCR6L
NUDT6 CNTF ST3GAL2 PDRG1 KCNB1 NPC1 AKR1A1 CRISPLD2 PRKAR2A RAB10 PMEPA1 CCDC43 BICD2 H2AX DTNA NAA15 ASB5 ERCC6L2 AARS1 NECAP2 GRINA EXOC7 PSMC6 H4C15 PAIP2B
SMAD3 PLPP3 ACOT7 KRABD3 GREM2 NMRK2 TLCD4 TTLL7 OBSCN MOB2 SLC37A4 CAMSAP1 SRA1 LPIN1 H4C4 DNAJC27 CEPT1 SORT1 PCGF6 GTF2A1 GOSR2 RPS3 HECA HPS5 PPAT
MED25 RNF170 XTBD1 LATS2 DNAJB2 SYTL2 KDM5A NRDC UBE2B DUSP8 EVC USP9X RORA OPTN CYB5D2 CARD10 LRRC20 RPIA RNF11 UBE2V2 MAP2K2 KCNAB1 SYNCRIP SLC9A2 SLC20A1
GPT2 HNRNPA2B1 ATP2A2 JADE1 SLC25A51 TCF25 LAPTM4B QSER1 SLC9A6 AGTPBP1 ELP3 DAGLB XRCC5 WNT9A SREBF1 KIAA1958 PLEKHB2 DICER1 H4C16 MALAT1 IGHA1 PDE12 SOX18 SNX3 DDHD2
POLK HIPK2 PCYOX1 SLC16A9 YY1AP1 TMEM41B MAVS PPM1L STXBP4 H4C11 AMZ2 UBE2D3 TAB2 GPR146 RAB12 ENOX2 HNRNPD KCNQ4 DUSP19 NKAIN1 PRKAB2 SELENOT PLCD4 CCNK RNF130
LRRC38 ABCC5 ARMC8 MARCHF5 MECR LYNX1-SLURP2 GHR TMEM201 ANAPC16 TNNC1 EXD1 SCP2 FAM131A ACTR3B DGCR6 SOX6 TARDBP FILIP1L KIF2A SCN4B PKDCC NARF HOXC10 TRIP12 MPRIP
MAD2L1BP PDF HTRA1 RFESD DENND1B LPL H4C8 MTARC2 GRK2 ACYP1 MIB1 AR EED TMEM64 AGA AP4E1 AFG3L1P TMEM267 MAF CCDC47 METTL14 MTAP TENT4B SFMBT1 PLPBP
COQ10B LBR SPON1 BTAF1 EPS15 ADAMTSL1 KMT5A H4C14 C1GALT1 CALM3 LYNX1 PRKCD ZFHX3 SOX7 ATP8A1 PTK2 P2RX6 GORASP1 CDK19 SLC16A10 STRBP PCP4L1 MYH7 NDRG1 NUCKS1
MYL2 RNF126 HAL ARNT2 CUEDC1 LTA4H SOS2 ACVR2A ALPL TOP1 BBIP1 IGFBP5 RNF157 KLF4 SLC25A36 CMC2 FBXO31 PACS2 AK4P3 KPNA3 CRCP UEVLD TMEM186 DYRK2 SERINC3
CPEB1 CIART DNAJC16 SNRPD3 PLIN5 P4HA1 ME1 NACC2 CALM2 DNAJA1 H4C2 PLEKHA2 NHSL1 DPP9 VASP PJA1 PARD3 PLAAT1 PGM2L1 EFCAB6 PPP1CC NDRG3 MZT1 ZNF467 TOR1AIP2
DNAJB14 PGM1 CHM CDC73 FHIP2B AGPAT3 ZCCHC24 AK4 DEPTOR TRPM7 RABEP1 GDAP1 PLA2G7 TUBA4A C2CD2 OSGIN1 UNC119 FUNDC1 TSPAN14 UBL4A AMD1 SLC25A12 RBFOX1 DENND4C ASF1A
GPD1 ZNF280B PHF2 UBXN2A UBLCP1 GPATCH8 DKC1 CAMK2A TAGAP KPNA4 PHF20L1 DDIT4L USP9Y SERINC2 RMDN1 SLC25A42 ABCF2-H2BK1 MCAM SRSF10 ZBTB41 MARK2 RRM2B RABGAP1L H4C3 CASP12
AMIGO1 IDE ZFAND3 CCDC50 HCFC2 UBR3 DCAF5 RAB21 CCL11 WDR41 UHMK1 CCL13 PFKFB3 PAFAH1B1 REEP5 MMD DAGLA SPAST DYNLL2 CCDC91 EIF4EBP2 AFF4 WBP2 RXRA SFT2D2
ELOC VEGFA PDE4B GPD2 VAMP1 MIA3 TMTC1 TRAPPC6B ORMDL1 HOMER1 ORC4 EXOC6 KIAA0930 WASHC4 CZIB PI4KB AP1AR DNAJC21 ABCF2 HOMER2 SCRN3 NR4A2

Gene list: Genes Down-Regulated In Expression In Quadriceps Muscle Of 3 Mon Mbnl1 KO Myotonic Dystrophy Mice GSE14691
Study: GSE14691
